# IL33

Organism: Homo sapiens
Source: Harmonizome dataset LINCS L1000 CMAP CRISPR Knockout Consensus Signatures
Set type: gene perturbation
Association: gene-gene associations by differential expression of gene A following perturbation of gene B
Measurement: gene expression by L1000 assay

interleukin 33. IL33 (MIM 608678) is a member of the IL1 (see MIM 147760) family that potently drives production of T helper-2 (Th2)-associated cytokines (e.g., IL4; MIM 147780). IL33 is a ligand for IL33R (IL1RL1; MIM 601203), an IL1 family receptor that is selectively expressed on Th2 cells and mast cells (summary by Yagami et al., 2010 [PubMed 20926795]).[supplied by OMIM, Jan 2011] (NCBI Entrez Gene Database, 90865)

Increased expression (250):
MAP7, HOPX, VCAM1, SSBP2, DNAJA3, CYB5A, FABP4, CLU, HPGD, CXCL9, TMEM14A, CD36, CPB1, PTGS2, RNASE1, RPA3, CALML5, SAMSN1, GJA1, CXCL14, CCL19, CLEC2B, POLE2, MAD2L1, TCEAL9,
AKR1C3, SELENOP, LAPTM4B, EREG, PCK1, COMMD8, PRDX4, AKR7A2, TMEM126B, ACTL6A, GNAI1, TDO2, TMEM14B, ITGAE, SERPINE2, NPR3, GGH, GCH1, FZD6, SEPTIN10, SPTSSA, ABCD3, DCK, ADIRF, CXCL11,
TXNDC9, DPYSL3, GBP1, EAF2, SLC39A8, OIP5, TMSB15A, FGFR1, TBC1D9, SPARCL1, PPA2, COPS4, PLEKHF2, CXCL10, PDCD10, TOX3, IMPA2, CD69, HS2ST1, EAPP, EGLN3, TMEM106B, LORICRIN, ENPP2, TMEM165,
RBX1, ITGB3BP, FBXO5, TEX30, COMMD10, TMX1, PRKACB, PSPH, FASTKD3, IARS2, RAPSN, CD164, HOXB6, TFPI, TNFAIP6, ATF1, HSD11B1, INSIG1, KCNE4, GSTO1, ALG5, CD52, MMP1, CLDND1, NNMT,
COL3A1, RAD23B, TMEM106C, GAS1, HADHA, CGRRF1, YEATS4, TMEM38B, SLC27A2, CHMP5, EIF1AX, MRPL13, GATM, LYPLA1, BMI1, RAD51AP1, GUCY1B1, NSL1, ARHGAP29, SRP9, HPF1, PIR, SPC25, HMGN5, CALD1,
CKS1B, CITED2, PSMA6, PON3, RPS5, SAP30, PSMA3, ACADM, CFH, CDKN3, RCHY1, TMEM176B, PEX3, SAR1B, ASF1A, CAPZA2, RNF5, PCSK6, HBB, PEX2, CDKN2C, DCN, CLGN, CSRP3, HOXC6,
CCNB2, CRIP2, FKBP14, CCNA2, SKP1, DLEU1, C7, CILP, UBE2E1, GTF2A2, ADAMDEC1, FKBP1B, NDUFB6, CLIC2, DSC1, SRP72, AIMP1, RLIG1, SELENOF, CNIH4, COMMD3, INSIG2, SPINK2, CD99, TMEM70,
FGL2, C1D, ATP6V1D, GSTA4, PPP2R3C, NTS, DYNLT1, KRT10, CRYZ, FCER1A, GNG10, GATA6, CSF2RB, KRT2, PLEK, ECI2, RAB9A, CXCL13, CRADD, TFEC, SKIC8, CKS2, PDZK1, ILF2, ACTR10,
NDUFB5, TM2D1, GABARAPL2, NME7, IDO1, CCL8, ADH1B, RECQL, ENOPH1, PARPBP, E2F8, MREG, CR2, SPRY1, MED21, LEPR, GUCY1A1, NEIL3, PRDX3, SEC23A, SUB1, STMN1, DAPK1, CCNE2, PBX1,
HSD17B2, ABCG1, SERPINI1, ARPP19, HOXB2, ARPC5, RHOA, TFRC, SRP54, RER1, NXT1, CDK1, SIAH1, IL15, ZCCHC10, SDHC, SNRPB, RHOB, SLC3A1, CYBRD1, ABHD6, GEMIN2, UBE2N, TSPAN12, PSMD10

Decreased expression (250):
GNAS, CXCL8, COG7, KCNJ16, GOLGA8A, NPIPB3, LCN2, NRCAM, TGFA, NCAM1, OLFM4, TACSTD2, CAPN3, PABPC4, PCDH9, ASS1, FCGBP, RNASET2, CRABP1, YBX3, NT5E, FN1, RPS4Y1, PLAUR, LRP4,
GOLGA8H, UCHL1, PKD1P1, IKBKE, SIRT3, RABEP2, SPRR3, PADI2, IRS2, TFF1, GABRP, DNAJC2, STC1, PNMA8A, SLC12A2, TFPI2, TGM2, CHD7, S100A11, SVIL, KRT15, PAK1, FHL1, GPRC5A, CUX1,
TNFRSF10B, TGFBI, MYBPC1, EIF3F, HSPA1A, SPOCK1, CX3CR1, MKNK2, TRAF3IP2, FKBP11, F3, KRT5, ZIC1, COL9A3, TRIP6, ADCY1, HIP1R, PABPC3, ACTG2, MVP, HK2, ATP1A2, SNCA, ANXA1, MICAL1,
SORBS2, MAMLD1, EIF5B, TCN1, MLXIP, CRYBG1, IGSF1, HLA-DQA1, FXR1, HSPH1, MX1, KRT14, FXYD5, OXA1L, CES1, RHBDF1, STC2, SYNM, COLGALT2, S100A10, LAMC2, MAN1C1, DKK3, LTF, CNOT4,
AKAP8, MBOAT7, EIF2S3, TSPYL5, CDKN1A, PYCARD, PRKCA, MMP7, NPIPA1, PDE4DIP, COCH, PROM1, FBN2, MXRA7, CRYAB, PMEPA1, PEBP1, SMAGP, MEG3, COL9A2, MT1X, GDF15, ZNF721, OPHN1, PRAME,
PTPRE, RNF128, ACTN2, USP47, SAMD4A, TG, ZNF91, GREB1, ITM2C, ANKRD11, STK39, FAXDC2, GYS1, ADAM10, RELB, SPATA20, AUTS2, SOBP, TNNC2, PLXND1, BMP7, KLHL41, AHCY, CKM, PTN,
ZNF160, TRIM29, ZFP36L2, RUBCNL, POSTN, JMJD6, FGFBP1, PARP12, INSR, PENK, CYBA, TMEM131L, BACH2, IL1RN, ABAT, ZDHHC7, NOP2, RNF125, ASAP2, ROBO1, DENND5A, SEMA5A, KRT19, ELOVL2, RARRES1,
POU2AF1, VPREB1, SLC6A14, PARP8, GABARAPL1, ATP8B1, TAOK3, TENT5A, LRRN3, PLXNA1, C3, GSDME, KBTBD11, IPO13, LTBP2, WIF1, TACC2, ISG20, DNAJB2, CAPG, MDK, PLCB4, APOD, KRT18, KRT13,
CD74, ACTA1, SLC16A2, RAB15, MT1E, DES, IGFBP6, JAG1, SCD5, MUC5B, CAMK2B, GPI, THOC2, HOMER1, MYL11, CCL20, WASHC4, ERCC5, TIMM22, SRRT, DDR2, DHTKD1, KDM5D, ZFC3H1, ARID5A,
MYL1, GCNT3, IMPDH1, CITED1, RNF216, HDLBP, OGA, NELL2, CLTCL1, LIPG, DUOX2, IL17RB, PILRB, DYNC1I1, PSME4, POLR3E, EIF6, CTPS1, WNT5B, MACF1, TNNC1, LDB3, EIF5A, TMCC1, SALL1

Link: https://ncbi.nlm.nih.gov/gene/90865
